Organism: Mus musculus
Source: Enrichr library Drug Perturbations from GEO
Set type: genes differentially expressed after treatment with a drug or compound
Resource: http://www.ncbi.nlm.nih.gov/geo/

Up-regulated or higher (116):
Afp, Akr1a1, Aldoa, Anxa5, Arpc1b, Atf3, Atp5f1e, Atxn2l, AY036118, Capg, Cct7, Cdc37, Cotl1, Cox6a1, Cox8a, Ctsd, Degs2, Eef2, Eif3b, Eif3c, Eif3h, Eif3l, Eif5a, Esd, Fau,
Ftl1, Gpi1, Grcc10, Gsn, H2ac1, H2ac10, H2ac15, H2ac20, H2aj, Hax1, Hmga1, Hmox1, Hsp90ab1, Hspa8, Hspa9, Lars2, Lgals1, Lgals3, Lonp1, Lsm4, Lyz1, Lyz2, Mrpl20, mt-Co2, Mt2,
Myl6, Ndufa1, Ndufa13, Nme2, Npc2, Nucleolin, Nudc, Oaz1, Park7, Pgam1, Pgk1, Phf10, Pigt, Pomp, Ppp1ca, Prdx1, Psma5, Psmb3, Psmb6, Rack1, Rpl10, Rpl12, Rpl13, Rpl18a, Rpl19,
Rpl26, Rpl27, Rpl3, Rpl35, Rpl36, Rpl36a, Rpl37a, Rpl38, Rpl41, Rpl5, Rpl7, Rpl8, Rpl9, Rplp1, Rplp2, Rps16, Rps17, Rps19, Rps2, Rps20, Rps23, Rps25, Rps29, Rps3, Sars1,
Sec61g, Sem1, Sesn2, Sh3bgrl3, Smdt1, Sod2, Sqstm1, Timm13, Tmsb4x, Trib3, Ubb, Ubc, Uba52, Uqcr10, Uqcrq, Ybx1

Down-regulated or lower (484):
1110038F14Rik, 2510039O18Rik, A430005L14Rik, Aacs, Acadm, Acot13, Actg1, Actr1a, Actr3, Adam8, Ahsa1, Akt1, Amd1, Ampd2, Amz1, Anxa1, Apex1, Apoe, Arf6, Por, Arhgap22, Arhgap25, Arl4c, Arl6ip5, Arl8a,
Armc1, Asf1b, Atg101, Atp13a2, Atp1a1, AU020206, Aurka, Avpi1, BC003965, BC051665, BC055324, Bcap29, Bcl6, Bid, Blnk, Bod1, Bola1, Brd2, Brd7, Brix1, C1qbp, Cactin, Cacybp, Calm2, Casp2,
Cbfb, Ccdc85b, Ccdc86, Ccdc88b, Ccl2, Ccl3, Ccl4, Ccna2, Ccnb2, Ccnd2, Ccne1, Ccnq, Cd14, Cd63, Cdc20, Cdc5l, Cdk18, Cdk9, Cdt1, Cebpb, Chaf1a, Chmp7, Ckap4, Cks2, Clhc1,
Clic1, Cluh, Coa3, Commd5, Commd7, Comt, Coro1a, Csf2rb2, Csnk1e, Cst3, Ctnnb1, Ctps1, Ctsl, Ctss, Ctsz, Ddx20, Ddx39a, Degs1, Depdc1b, Dhx30, Dhx32, Dnajb1, Dnttip2, Dohh, Dpp3,
Dusp2, Dusp6, Dusp7, Dut, Dynll1, Dynlt1b, Ebna1bp2, Ecsit, Eef1e1, Efhd2, Ehbp1l1, Ehd4, Eif3j1, Eif4a1, Eif4e, Eif4h, Elac2, Elof1, Emc6, Emilin2, Erg28, Erlin1, Erp29, Erf, Exo1,
Exoc3l4, Exoc8, Exosc6, Fabp4, Fam168b, Fam20c, Fam216a, Fam98a, Fance, Fasn, Fbl, Fbxo31, Fcgr1, Fdx2, Fem1a, Fhod1, Fmnl3, Fnip2, Fpgs, Fra10ac1, Frmd8, Fth1, G3bp1, Gm13777, Gmnn,
Gnai3, Golm1, Gon4l, Gpatch4, Gpr65, Gps1, Gpx1, Gtf2b, Gtf2f1, Gusb, H2ax, H2az1, H3c14, H3c4, H3f3b, H4c6, H4c9, Hacd3, Haus3, Haus4, Hdac5, Hexim1, Hirip3, Hk2, Hmgb1,
Hmgb2, Hmgb3, Hmgcl, Hmgcs1, Hmgn2, Hmox2, Hnrnpab, Hnrnpf, Hnrnpk, Hnrnpm, Hnrnpr, Hnrnpu, Hps4, Hs6st1, Hspa14, Hsph1, Htra2, Hyal2, Idh3a, Ier5, Ifi30, Ifngr1, Imp3, Incenp, Inppl1,
Irag2, Irf5, Irf8, Isca2, Itgb5, Bri3, Itpr3, Junb, Jund, Kat14, Kcnn4, Kif20a, Kif22, Klhdc3, Kpna2, Lamtor3, Lasp1, Ldlr, Lgals3bp, Lgmn, Limd2, Litaf, Lmna, Lmnb1, Lpl,
Lrp12, Lsm10, Lsm8, Luc7l3, Lyl1, Lypla2, Lyset, Mafb, Map3k1, Map7d1, Mat2a, Max, Mcl1, Mcm3, Mcm4, Mcm6, Mcts2, Mettl16, Mfge8, Mgat4b, Mgrn1, Mif4gd, Mki67, Mknk2, Mogs,
Morf4l1, Morf4l2, Mphosph6, Mpzl1, Mrpl16, Mrpl36, Mrpl41, Mrpl43, Mrpl51, Mrps26, Mrps34, Msh6, Msmo1, Mtdh, Mtx1, Myo1g, Naa20, Nceh1, Nelfb, Neurl2, Nfe2l1, Nfkbia, Nif3l1, Nifk, Nip7,
Nomo1, Nop2, Nop56, Nr2f6, Nrp2, Nrros, Nsfl1c, Nsmce4a, Ntmt1, Nudt9, Nup133, Nup37, Nup85, Nup88, Nxt1, Odc1, Oxnad1, P2rx7, Pagr1a, Pbk, Pbxip1, Pcbp1, Pclaf, Pcna, Pdcd6,
Pdxk, Pelo, Pex11b, Pfdn2, Pgp, Phc2, Pi4k2a, Piezo1, Pimreg, Plcg2, Plekhm1, Plekho1, Plin3, Plk1, Pnn, Pno1, Pnrc2, Polr1c, Polr2m, Pomgnt2, Pop1, Ppan, Ppid, Pptc7, Prc1,
Preb, Prelid3b, Prmt2, Prpf3, Psen2, Ptma, Ptpra, Pura, Pwp2, Pycr2, RAB1, Rab35, Rab5if, Rab7b, Rabep2, Rad21, Rasgrp3, Rbm14, Rbm19, Rbmxl1, Rcor2, Rfwd3, Rgs2, Rin2, Riox1,
Riox2, Rnaseh2c, Rnf220, Rnpepl1, Rpia, Rpl18, Rpn2, Rpusd4, Rrs1, Rsrp1, Ruvbl1, Sap30l, Sapcd2, Sart3, Scd2, Scyl1, Sdad1, Selenoh, Sephs2, Septin2, Serinc1, Serinc3, Sf3a3, Sfpq, Sfxn1,
Sgo1, Sh3tc1, Shtn1, Sipa1l1, Sirpa, Sirt7, Slbp, Slc15a4, Slc16a3, Slc1a5, Slc25a11, Slc25a4, Slc25a5, Slc2a1, Slc35b2, Slc35c1, Slc35e4, Slc39a6, Slc39a7, Slc61a1, Slc7a8, Slco4a1, Smarcb1, Smim12, Snap47,
Snrnp40, Snrnp70, Snx1, Snx17, Snx20, Sppl2b, Sqle, Srebf1, Srm, Srrm2, Srsf1, Srsf11, Srsf2, Srsf7, Ss18, St3gal5, Sting1, Sun1, Tbc1d10b, Tbc1d13, Tbcc, Tex30, Tgif2, Thap11, Timm10,
Timm10b, Timm44, Timm8a1, Tipin, Tk1, Tle4, Tlr2, Tm9sf3, Tmed1, Tmed10, Tmed9, Tmem109, Tmem158, Tmem229b, Tmem41a, Tmem50a, Tmem51, Tnfaip2, Tnks2, Tor1a, Tpm4, Tpst1, Tpst2, Tra2a, Tradd,
Trim33, Trip13, Trub2, Tsen54, Tuba1b, Tuba1c, Tubb2a, Tubb4b, Tubb6, Twf2, Txnl4a, Tysnd1, Uba2, Ubald2, Ube2s, Ubiad1, Ubtf, Unc50, Uqcc3, Uqcrfs1, Usp10, Utp3, Vapa, Vps26c, Wdr4,
Wdr73, Wdr81, Yars2, Ydjc, Ywhag, Ywhah, Zdhhc16, Zfp637, Znhit2

Gene set: curcumin 969516 mouse GSE23639 sample 3442
Study: GSE23639
